C19Orf66 Broadly Escapes Viral-Induced GSE128866 4
Homo sapiens, Enrichr library RNAseq Automatic GEO Signatures Human

Study: GSE128866
Set type: genes differentially expressed between conditions of a GEO RNA-seq study

Up-regulated or higher (250):
DNASE1L1, NHLH1, SIRT5, RP11-562I5.1, NUDT17, MAP4K2, RHEX, SHISA7, RP11-504P24.3, RP11-1277A3.2, SPIB, EPX, PPOX, IL9R, PSMD5, ADAM1B, SEMA4G, HERC2P8, MKRN2OS, UBA7, GNB3, TRIM73, CUL7, TRAPPC3L, SOX12,
HSD17B1, ZNF814, TSSK4, GAPDHS, ZMYND10, RP11-111F16.2, RP11-434D2.9, ACOT12, CARINH, SLC15A3, PEBP1P2, PRRT2, SPTLC3, ZNF785, RP11-33O4.2, ZNF511-PRAP1, ZNF471, EPHX2, GADL1, CD160, TCEANC2, ST3GAL2, ADAMTSL4, CCDC188, SPTBN5,
ARR3, KCNJ6, BCL2L2, MASP2, NUDT13, TAC3, ZNF506, H4C15, SSTR2, ACP4, NPM1P29, ABHD12B, FOXRED1, NAALADL1, RHOF, KIF5A, COX20, ABCA1, MST1L, STAG3L3, TEX46, ZBTB25, ZNF852, TSSK5P, GBA2,
AC011841.1, TUBG1P, SLFNL1, MSH5-SAPCD1, MAP3K12, RPS2P45, BNIPL, COPZ2, ASIC1, HCG27, AC016739.2, ERBB3, HS3ST5, HNRNPH1P1, XRCC2, TRIM3, CABP4, RHBDL1, SBSN, ASIC4, RP11-466F5.6, NRG4, CEMIP, SAXO2, TCEAL3,
ABHD14B, GRIN3A, NPC1L1, C3, UQCC5, ZFP3, ENPP5, IL11RA, C21orf58, ADCY5, LL0XNC01-116E7.1, DOC2GP, AXL, BTBD19, CLEC18C, GATD1, UNC13D, INCA1, RP11-548K23.11, AC011043.2, ZNF483, PCDHGA1, NSUN5P2, PPFIA4, ZNF594,
AMZ1, COL9A2, LCP1, LAT2, RGSL1, PEX6, TAGAP, MTND4P12, RP11-468E2.2, ZNF540, HPX, DNAJC15, ZNF595, CFAP100, ACAP1, RP11-460N20.7, LENG8, U47924.6, MSH5, RP11-1415C14.4, SPSB2, RPL18P10, SEPTIN4, TRPV1, PINLYP,
RP11-555K12.1, PTPN5, HERC2P5, ZNF789, ITGB7, POU5F2, TTLL13, SOX15, PERM1, C2orf68, EFCAB8, KHDC4, FSD2, TMEM198B, HEMK1, KCTD19, ANKLE1, CIMAP1B, BSDC1, MCTP2, KCNAB1, ABCA17P, RP11-1167A19.6, RP11-616K22.1, VAMP2,
RPL12P28, KLF17P1, HSD17B1P1, AP002962.1, HYAL1, SYNM, IL9RP3, MYCBPAP, HNRNPA1P49, AC011043.1, CTD-2514C3.1, RP11-173M1.5, ZBTB26, ZNF843, DYNLT2, RP11-58E21.1, RP11-124D2.7, ZNF169, CTAGE7P, DUSP8P5, A3GALT2, C5orf63, SGSM3, YIPF4, DNAJB13,
RP4-791K14.2, AC004076.9, PABPN1, SLC17A9, PYGM, EMC3-AS1, FAM186A, RP11-352E6.2, BEAN1, RP11-479O9.3, SYNE4, WTIP, CA14, SKINT1L, PTK2B, EFCAB13, SHC4, KCNK6, C10orf95, MOGS, HSFX1, FOXR1, LCTL, VAMP1, ARL17A,
C1QTNF6, SSC5D, ABAT, CLEC2D, LRRC74BNL, NPB, PPP1R3E, ADA2, IPO5P1, PCP4L1, TIRAP, SYP, ZNF70, RP11-266L9.3, KCND1, SLC2A11, MTCYBP18, TRIM52, APOL6, RANBP3L, MAT2A, RP11-574K11.31, POU5F1, TEX35, DERL3

Down-regulated or lower (250):
ACSL3, ADNP2, AGA, AL022067.1, ALKBH3, ANP32E, AP1AR, ARPIN-AP3S2, ASNS, ASNSD1, ASNSP1, ATF3, ATP5F1E, ATP5MK, ATP5PD, ATP5PF, ATXN10, AURKA, AZI2, BACH1, BANF1, BCL2L13, BCLAF1, BEX3, BRMS1L,
BTBD10, BTF3, BUD31, BZW1, C21orf91, C5orf15, C5orf22, CAAP1, CAB39, CCNB1, CDC25C, CDC42, CDC73, CDK1, CDK2AP1, CENPA, CEP55, CETN3, CFAP20, CFAP298, CFDP1, CHAC1, CHCHD3, CHIC2, CHORDC1,
CHURC1-FNTB, CLIC4, CLTB, CMAS, CMC4, CNST, COA6, COPS3, COPS8, COX7C, CSNK1G3, CTB-102L5.4, CTD-2021K4.1, CTH, DBF4, DCPH1, DCUN1D5, DDI2, DEPDC1, DESI2, DGUOK, DNAJA1, DNAJC5, DOLPP1, DR1,
DUSP16, DUSP8, EEF1A1, EIF1, EIF2B2, ERH, FAM131C, FARS2, FDX1, FMC1-LUC7L2, FYN, G3BP2, GALNT1, GARS1, GLO1, GMFB, GMNN, GNG10, GNG12, GNPNAT1, GOLPH3, GPBP1, GPX1, GPX4, GTF2F2,
GXYLT1, H2BC11, H3P6, H4C14, HHAT, HMGN2, HNRNPA3P6, HNRNPC, HNRNPD, HNRNPF, HSP90B1, HSPH1, HTATSF1, HUS1, INTS13, IP6K1, IP6K2, JUN, KAT14, KCTD5, KIF18A, KMT5B, KRT10, LAPTM4B, LDHB,
LMNB1, LRRC75A, LSM1, LSM6, LYAR, MAP1LC3B, MAPRE1, MARCHF5, METTL25, MMADHC, MORN2, MOSPD1, MPHOSPH6, MRFAP1, MSANTD3-TMEFF1, MTIF3, MYL12B, NCAPG, NCK2, NDUFA8, NEDD8, NR1D2, NRAS, NUCKS1, NUP37,
PAGR1, PDCL3, PFDN2, PHC2, PHF5A, POC1B-GALNT4, POC5, POLR2I, PPM1B, PPP1CB, PPP1R15A, PPP4R3A, PRELID1, PRPSAP2, PSMB2, PSMB3, PSMD14, PTMA, RAB10, RAB1A, RAB7A, RAB9A, RALA, RAP1B, RBBP8,
RIPK2, RP11-1070B7.1, RP11-1415C14.3, RP11-343C2.11, RP11-423H2.1, RP11-437B10.1, RP11-529K1.3, RP11-673C5.1, RPAP3, RPF1, RPL3P4, RPLP2, RPS10, RPS18, RPS20, RSRC2, RUMY3, SAE1, SARNP, SBDS, SBDSP1, SDC2, SERBP1, SERINC1, SESN2,
SH3GL3, SHOC2, SHQ1, SKIL, SLC2A3P1, SLC3A2, SLC7A1, SLC7A5, SMIM13, SMIM15, SNRPD2, SOD1, SP3, SPIN1, SRP14, SSBP1, STAU1, STRAP, SUMO1, SYS1-DBNDD2, TAF7, TBCA, TDG, THUMPD2, TIPRL,
TMEM33, TMEM38B, TMX4, TOMM6, TPM3, TPX2, TRAPPC1, TRMT6, TRUB1, TSG101, TTC1, TTC27, TXNDC9, UBE2J2, UBL3, UBQLN1, USP1, VAMP7, VRK1, YTHDF3, YWHAZ, YY1AP1, ZNF407, ZNF644, ZUP1
